Organism: Homo sapiens
Source: Enrichr library LINCS L1000 Chem Pert
Set type: genes differentially expressed after treatment with a drug or compound
Resource: https://clue.io/

Up-regulated or higher (119):
- ABCA8 (ATP binding cassette subfamily A member 8)
- ABCC3 (ATP binding cassette subfamily C member 3)
- AMDHD2 (amidohydrolase domain containing 2)
- ANKRD28 (ankyrin repeat domain 28)
- ANXA1 (annexin A1)
- ARG1 (arginase 1)
- ARHGEF2 (Rho/Rac guanine nucleotide exchange factor 2)
- AZU1 (azurocidin 1)
- BRD8 (bromodomain containing 8)
- CCNB1IP1 (cyclin B1 interacting protein 1)
- CD55 (CD55 molecule (Cromer blood group))
- CEBPB (CCAAT enhancer binding protein beta)
- CHEK2 (checkpoint kinase 2)
- CHI3L1 (chitinase 3 like 1)
- CHMP4A (charged multivesicular body protein 4A)
- CHN1 (chimerin 1)
- CLEC2B (C-type lectin domain family 2 member B)
- CLGN (calmegin)
- CP (ceruloplasmin)
- CRBN (cereblon)
- CROCCP2 (CROCC pseudogene 2)
- CTSA (cathepsin A)
- CTSK (cathepsin K)
- DDIT3 (DNA damage inducible transcript 3)
- DDX60 (DExD/H-box helicase 60)
- DEPP1 (DEPP autophagy regulator 1)
- DMTF1 (cyclin D binding myb like transcription factor 1)
- DUSP4 (dual specificity phosphatase 4)
- DUSP6 (dual specificity phosphatase 6)
- EIF3D (eukaryotic translation initiation factor 3 subunit D)
- ELANE (elastase, neutrophil expressed)
- FAM50A (family with sequence similarity 50 member A)
- FOXO4 (forkhead box O4)
- GNPDA1 (glucosamine-6-phosphate deaminase 1)
- GPR37 (G protein-coupled receptor 37)
- GUSB (glucuronidase beta)
- H2AC6 (H2A clustered histone 6)
- H2AC8 (H2A clustered histone 8)
- H2BC8 (H2B clustered histone 8)
- HBP1 (HMG-box transcription factor 1)
- HDAC6 (histone deacetylase 6)
- HES1 (hes family bHLH transcription factor 1)
- HGS (hepatocyte growth factor-regulated tyrosine kinase substrate)
- HLA-B (major histocompatibility complex, class I, B)
- HLA-C (major histocompatibility complex, class I, C)
- HLA-DPA1 (major histocompatibility complex, class II, DP alpha 1)
- HMGA1 (high mobility group AT-hook 1)
- HSD17B11 (hydroxysteroid 17-beta dehydrogenase 11)
- HSPBAP1 (HSPB1 associated protein 1)
- IFI27 (interferon alpha inducible protein 27)
- IFI44 (interferon induced protein 44)
- IFIH1 (interferon induced with helicase C domain 1)
- IGF2BP3 (insulin like growth factor 2 mRNA binding protein 3)
- IKBKB (inhibitor of nuclear factor kappa B kinase subunit beta)
- IRF9 (interferon regulatory factor 9)
- IRS2 (insulin receptor substrate 2)
- ITPR3 (inositol 1,4,5-trisphosphate receptor type 3)
- JOSD1 (Josephin domain containing 1)
- KHDC4 (KH domain containing 4, pre-mRNA splicing factor)
- KYNU (kynureninase)
- LETMD1 (LETM1 domain containing 1)
- LOC399491
- LTF (lactotransferrin)
- MCOLN1 (mucolipin TRP cation channel 1)
- MGAT4B (alpha-1,3-mannosyl-glycoprotein 4-beta-N-acetylglucosaminyltransferase B)
- MLPH (melanophilin)
- MMD (monocyte to macrophage differentiation associated)
- MXI1 (MAX interactor 1, dimerization protein)
- N4BP2L1 (NEDD4 binding protein 2 like 1)
- N4BP2L2 (NEDD4 binding protein 2 like 2)
- NEAT1 (nuclear paraspeckle assembly transcript 1)
- NMRK1 (nicotinamide riboside kinase 1)
- NPC1 (NPC intracellular cholesterol transporter 1)
- NPIPA1 (nuclear pore complex interacting protein family member A1)
- NSUN5P1 (NSUN5 pseudogene 1)
- NSUN5P2 (NSUN5 pseudogene 2)
- NT5E (5'-nucleotidase ecto)
- OAS1 (2'-5'-oligoadenylate synthetase 1)
- OSBPL1A (oxysterol binding protein like 1A)
- PARP6 (poly(ADP-ribose) polymerase family member 6)
- PIK3IP1 (phosphoinositide-3-kinase interacting protein 1)
- PILRB (paired immunoglobin like type 2 receptor beta)
- PKD1P1 (polycystin 1, transient receptor potential channel interacting pseudogene 1)
- PLPP2 (phospholipid phosphatase 2)
- PLSCR1 (phospholipid scramblase 1)
- PMS1 (PMS1 homolog 1, mismatch repair system component)
- PNKP (polynucleotide kinase 3'-phosphatase)
- PRTN3 (proteinase 3)
- PTPRO (protein tyrosine phosphatase receptor type O)
- RALGDS (ral guanine nucleotide dissociation stimulator)
- RIOK3 (RIO kinase 3)
- RSRP1 (arginine and serine rich protein 1)
- SCYL3 (SCY1 like pseudokinase 3)
- SLC35E2B (solute carrier family 35 member E2B)
- SLC6A15 (solute carrier family 6 member 15)
- SNHG32 (small nucleolar RNA host gene 32)
- SOX4 (SRY-box transcription factor 4)
- SPRY2 (sprouty RTK signaling antagonist 2)
- SQSTM1 (sequestosome 1)
- SRSF7 (serine and arginine rich splicing factor 7)
- STAT1 (signal transducer and activator of transcription 1)
- STEAP1 (STEAP family member 1)
- STX1A (syntaxin 1A)
- TBC1D15 (TBC1 domain family member 15)
- TBC1D8 (TBC1 domain family member 8)
- TFPI (tissue factor pathway inhibitor)
- TGIF1 (TGFB induced factor homeobox 1)
- TM4SF4 (transmembrane 4 L six family member 4)
- TMEM140 (transmembrane protein 140)
- TPP1 (tripeptidyl peptidase 1)
- TRMT1 (tRNA methyltransferase 1)
- TSC22D3 (TSC22 domain family member 3)
- UPF3B (UPF3B regulator of nonsense mediated mRNA decay)
- UPP1 (uridine phosphorylase 1)
- VAT1 (vesicle amine transport 1)
- WASHC4 (WASH complex subunit 4)
- WDR19 (WD repeat domain 19)
- YKT6 (YKT6 vesicular SNARE protein)
- ZSWIM8 (zinc finger SWIM-type containing 8)

Down-regulated or lower (137):
- KRT13 (keratin 13)
- IGFBP5 (insulin like growth factor binding protein 5)
- ADAMTS1 (ADAM metallopeptidase with thrombospondin type 1 motif 1)
- WT1 (WT1 transcription factor)
- P4HA2 (prolyl 4-hydroxylase subunit alpha 2)
- ODC1 (ornithine decarboxylase 1)
- QPRT (quinolinate phosphoribosyltransferase)
- SDC2 (syndecan 2)
- CCND2 (cyclin D2)
- SUB1 (SUB1 regulator of transcription)
- NTRK2 (neurotrophic receptor tyrosine kinase 2)
- GALNT2 (polypeptide N-acetylgalactosaminyltransferase 2)
- THBS1 (thrombospondin 1)
- LSM1 (LSM1 homolog, mRNA degradation associated)
- FABP5 (fatty acid binding protein 5)
- TNC (tenascin C)
- SELENOT (selenoprotein T)
- EPHA3 (EPH receptor A3)
- HSPB8 (heat shock protein family B (small) member 8)
- PAX8 (paired box 8)
- FOLR1 (folate receptor alpha)
- JCHAIN (joining chain of multimeric IgA and IgM)
- THY1 (Thy-1 cell surface antigen)
- UGCG (UDP-glucose ceramide glucosyltransferase)
- CD47 (CD47 molecule)
- MYL9 (myosin light chain 9)
- SCARB1 (scavenger receptor class B member 1)
- SQLE (squalene epoxidase)
- EIF1AX (eukaryotic translation initiation factor 1A X-linked)
- RAB1A (RAB1A, member RAS oncogene family)
- TFRC (transferrin receptor)
- PLAGL1 (PLAG1 like zinc finger 1)
- EIF5A (eukaryotic translation initiation factor 5A)
- MBNL1 (muscleblind like splicing regulator 1)
- LOXL1 (lysyl oxidase like 1)
- MID1 (midline 1)
- CAV1 (caveolin 1)
- CALD1 (caldesmon 1)
- EIF4E (eukaryotic translation initiation factor 4E)
- UCHL1 (ubiquitin C-terminal hydrolase L1)
- BNIP3 (BCL2 interacting protein 3)
- SMCO4 (single-pass membrane protein with coiled-coil domains 4)
- CA12 (carbonic anhydrase 12)
- PLA2G2A (phospholipase A2 group IIA)
- KAZN (kazrin, periplakin interacting protein)
- CASK (calcium/calmodulin dependent serine protein kinase)
- CDH2 (cadherin 2)
- CNN3 (calponin 3)
- PFKFB3 (6-phosphofructo-2-kinase/fructose-2,6-biphosphatase 3)
- CNN1 (calponin 1)
- TMEM176B (transmembrane protein 176B)
- CADM1 (cell adhesion molecule 1)
- CREB3L2 (cAMP responsive element binding protein 3 like 2)
- OLFML3 (olfactomedin like 3)
- NR2F2 (nuclear receptor subfamily 2 group F member 2)
- EGF (epidermal growth factor)
- ARF4 (ARF GTPase 4)
- ATP1B1 (ATPase Na+/K+ transporting subunit beta 1)
- TBC1D9 (TBC1 domain family member 9)
- PGM1 (phosphoglucomutase 1)
- MATN2 (matrilin 2)
- TUBB6 (tubulin beta 6 class V)
- TBL1XR1 (TBL1X/Y related 1)
- PTHLH (parathyroid hormone like hormone)
- MYCBP (MYC binding protein)
- EPHB2 (EPH receptor B2)
- KRT6A (keratin 6A)
- BASP1 (brain abundant membrane attached signal protein 1)
- AK4 (adenylate kinase 4)
- PELI1 (pellino E3 ubiquitin protein ligase 1)
- FILIP1L (filamin A interacting protein 1 like)
- NCAM1 (neural cell adhesion molecule 1)
- RBPMS (RNA binding protein, mRNA processing factor)
- CDC42 (cell division cycle 42)
- NPR3 (natriuretic peptide receptor 3)
- DLK1 (delta like non-canonical Notch ligand 1)
- SERPINE1 (serpin family E member 1)
- PI3 (peptidase inhibitor 3)
- PLOD2 (procollagen-lysine,2-oxoglutarate 5-dioxygenase 2)
- ID3 (inhibitor of DNA binding 3)
- TCF4 (transcription factor 4)
- CD164 (CD164 molecule)
- PCP4 (Purkinje cell protein 4)
- FKBP14 (FKBP prolyl isomerase 14)
- P3H2 (prolyl 3-hydroxylase 2)
- IGFBP3 (insulin like growth factor binding protein 3)
- CLIC4 (CLIC family member 4)
- TSLIG3A (tRNA splicing ligase complex subunit 3A)
- ADAM19 (ADAM metallopeptidase domain 19)
- CTSC (cathepsin C)
- CD24 (CD24 molecule)
- EBP (EBP cholestenol delta-isomerase)
- ARPP19 (cAMP regulated phosphoprotein 19)
- COL1A1 (collagen type I alpha 1 chain)
- SCNN1A (sodium channel epithelial 1 subunit alpha)
- ADAM9 (ADAM metallopeptidase domain 9)
- LEF1 (lymphoid enhancer binding factor 1)
- RCAN1 (regulator of calcineurin 1)
- EMP2 (epithelial membrane protein 2)
- NID2 (nidogen 2)
- PLAT (plasminogen activator, tissue type)
- TNFAIP3 (TNF alpha induced protein 3)
- PALS1 (protein associated with LIN7 1, MAGUK p55 family member)
- DHCR24 (24-dehydrocholesterol reductase)
- DLC1 (DLC1 Rho GTPase activating protein)
- PALLD (palladin, cytoskeletal associated protein)
- KDELR2 (KDEL endoplasmic reticulum protein retention receptor 2)
- ALCAM (activated leukocyte cell adhesion molecule)
- PARM1 (prostate androgen-regulated mucin-like protein 1)
- RSU1 (Ras suppressor protein 1)
- PCNA (proliferating cell nuclear antigen)
- FERMT2 (FERM domain containing kindlin 2)
- RAB11FIP1 (RAB11 family interacting protein 1)
- PGK1 (phosphoglycerate kinase 1)
- FGL2 (fibrinogen like 2)
- GAPDH (glyceraldehyde-3-phosphate dehydrogenase)
- PRDX1 (peroxiredoxin 1)
- GLIPR1 (GLI pathogenesis related 1)
- ACKR3 (atypical chemokine receptor 3)
- MLLT11 (MLLT11 transcription factor 7 cofactor)
- ADAM10 (ADAM metallopeptidase domain 10)
- GSTP1 (glutathione S-transferase pi 1)
- RBP1 (retinol binding protein 1)
- ALDOA (aldolase, fructose-bisphosphate A)
- NFKBIA (NFKB inhibitor alpha)
- ERH (ERH mRNA splicing and mitosis factor)
- ME1 (malic enzyme 1)
- COL5A1 (collagen type V alpha 1 chain)
- ABCC6 (ATP binding cassette subfamily C member 6)
- HMGCS1 (3-hydroxy-3-methylglutaryl-CoA synthase 1)
- NEDD9 (neural precursor cell expressed, developmentally down-regulated 9)
- SLC39A14 (solute carrier family 39 member 14)
- MSMO1 (methylsterol monooxygenase 1)
- CCL2 (C-C motif chemokine ligand 2)
- NEBL (nebulette)
- IDI1 (isopentenyl-diphosphate delta isomerase 1)
- ITM2C (integral membrane protein 2C)

Set: LJP005 HA1E 24H-torin-2-10
